Organism: Homo sapiens
Source: Harmonizome dataset LINCS L1000 CMAP Signatures of Differentially Expressed Genes for Small Molecules
Set type: small molecule perturbation
Association: gene-small molecule associations by differential expression of gene following small molecule perturbation
Measurement: gene expression by L1000 assay

Increased expression (112):
1060P11.3, A2M, AAMDC, ALDH5A1, ANPEP, APOBEC3G, AQP1, AREG, ASMTL, BCL2L1, BSG, CCL4, CCL5, CCN1, CD46, CDH6, CERS2, CLU, COCH, COG5, COL3A1, COL6A3, CPB1, CST7, CSTA,
CTTN, CYB5A, CYBRD1, DAB2, DEFB1, EGR1, EGR2, ENO2, ENPP2, ENSA, EPCAM, EPHX1, FABP4, FABP5, FAM149A, FCER1G, FGFR3, FGG, FN1, FOLR1, G0S2, GPM6A, GPR37, GPX3, GSN,
GSTP1, GUSBP3, HBB, HBE1, IDS, IFITM1, IGFBP2, IGFBP7, IL2RB, ISG15, KCNMA1, LAMP3, LGALS3BP, LOX, LRRC17, LTA4H, LYN, LYZ, MAN2B1, METRN, MMP1, MSRB1, NDRG1, NQO2, NR2F1,
NTS, NUCB1, NYNRIN, OSBPL10, PCK1, PEA15, PHLDA1, PLOD2, PRF1, PRKAR2B, PRSS21, PTN, RGCC, RIDA, RUNX3, S100A10, SERPINE2, SERPINF1, SFN, SFTPC, SLC14A1, SPINK2, SPP1, SYNGR3, TARBP1,
TBC1D9B, TGFB1, TGFBR2, TIMP3, TMBIM6, TNFRSF21, TPM4, TPP1, TYROBP, WFDC2, XCL1, XIST

Decreased expression (116):
PARP2, IGF1R, GEMIN4, TSPYL5, PRP4K, CCNA2, MKNK2, SLC30A1, TBX3, HSPA8, TOB1, YWHAE, MED1, CSNK1D, RNPS1, CSGALNACT1, DNAJB1, FOXO3, TFAM, RPS11, CHORDC1, PSD3, SMAD1, CXCL5, RAB14,
TMX4, RPL37A, PLK1, CDC25B, TNFRSF10B, KIF20A, SIK1, HSPH1, USP22, IMP3, CXCL14, PDLIM4, DAG1, NUP85, DDIT4, CDC42EP4, NXF1, SCAND1, GNL3, ILF3, PNP, NGDN, CCNB2, TBP, DLGAP5,
SLC38A2, GLOD4, TPBG, MAK16, LIMCH1, USP3, GATA2, COL16A1, ZHX2, PROM1, MOB4, GSPT2, ATF5, SYNCRIP, PCNA, MYBPC1, VGLL4, CEBPB, PIP4K2B, GAS1, PDZRN3, DUOX2, KEAP1, WTAP, LXN,
BAG3, KRT7, FCGBP, MED17, DNAJA1, METTL3, SLC38A1, ZFP36L2, THUMPD1, MYC, SLC7A1, NET1, TXLNA, XBP1, NKX3-1, CKS2, TMEM97, PSMD11, DEPDC1, ERBB2, GRB10, RANBP2, C14orf132, NOP56, NDC80,
ATP1B1, HOXC6, MB, MMP3, C1orf116, NFIB, CALM1, CDC20, RNMT, ASS1, NFKBIA, TCN1, SPINK1, EZH2, TMEM70, AASDHPPT

Set: BRD-K87909389_alvocidib_LNCAP_24_h_1.11_um
